Organism: Homo sapiens
Source: Harmonizome dataset Tahoe Therapeutics Tahoe 100M Perturbation Atlas
Set type: drug perturbation
Association: gene-drug perturbation associations by differential expression of gene following drug perturbation
Measurement: gene expression by RNA-seq

Increased expression (100):
- RPS6 (ribosomal protein S6)
- AKAP12 (A-kinase anchoring protein 12)
- EXT1 (exostosin glycosyltransferase 1)
- RPS2 (ribosomal protein S2)
- MDM2 (MDM2 proto-oncogene)
- RPS12 (ribosomal protein S12)
- ENKUR (enkurin, TRPC channel interacting protein)
- PTCHD4 (patched domain containing 4)
- EEF1A1 (eukaryotic translation elongation factor 1 alpha 1)
- SAMD4A (sterile alpha motif domain containing 4A)
- HSPA8 (heat shock protein family A (Hsp70) member 8)
- FLNA (filamin A)
- ESM1 (endothelial cell specific molecule 1)
- HDAC9 (histone deacetylase 9)
- RPL4 (ribosomal protein L4)
- POLR2A (RNA polymerase II subunit A)
- PPP1R15A (protein phosphatase 1 regulatory subunit 15A)
- SLC9A1 (solute carrier family 9 member A1)
- TLN1 (talin 1)
- ERRFI1 (ERBB receptor feedback inhibitor 1)
- EEF2 (eukaryotic translation elongation factor 2)
- DTNA (dystrobrevin alpha)
- HMGA2 (high mobility group AT-hook 2)
- CSMD3 (CUB and Sushi multiple domains 3)
- EGR1 (early growth response 1)
- APLP2 (amyloid beta precursor like protein 2)
- TPM3 (tropomyosin 3)
- EFNA5 (ephrin A5)
- ETS1 (ETS proto-oncogene 1, transcription factor)
- INTS6 (integrator complex subunit 6)
- STPG4 (sperm-tail PG-rich repeat containing 4)
- NAV3 (neuron navigator 3)
- DNAJA1 (DnaJ heat shock protein family (Hsp40) member A1)
- SERPINE1 (serpin family E member 1)
- ATF3 (activating transcription factor 3)
- XPC (XPC complex subunit, DNA damage recognition and repair factor)
- GADD45A (growth arrest and DNA damage inducible alpha)
- EPHA4 (EPH receptor A4)
- MARCHF4 (membrane associated ring-CH-type finger 4)
- ABL2 (ABL proto-oncogene 2, non-receptor tyrosine kinase)
- RACK1 (receptor for activated C kinase 1)
- TEX14 (testis expressed 14, intercellular bridge forming factor)
- PRRC2B (proline rich coiled-coil 2B)
- PTPRD (protein tyrosine phosphatase receptor type D)
- BZW1 (basic leucine zipper and W2 domains 1)
- EEF1G (eukaryotic translation elongation factor 1 gamma)
- FMN1 (formin 1)
- SECISBP2 (SECIS binding protein 2)
- PRKCE (protein kinase C epsilon)
- RPS17 (ribosomal protein S17)
- CDPF1 (cysteine rich DPF motif domain containing 1)
- SOX4 (SRY-box transcription factor 4)
- SIPA1L3 (signal induced proliferation associated 1 like 3)
- BNIP3 (BCL2 interacting protein 3)
- SLIT2 (slit guidance ligand 2)
- CAVIN1 (caveolae associated protein 1)
- ASAP1 (ArfGAP with SH3 domain, ankyrin repeat and PH domain 1)
- RPL12 (ribosomal protein L12)
- KLHL29 (kelch like family member 29)
- ANK3 (ankyrin 3)
- IGF2 (insulin like growth factor 2)
- ASCC3 (activating signal cointegrator 1 complex subunit 3)
- HADHA (hydroxyacyl-CoA dehydrogenase trifunctional multienzyme complex subunit alpha)
- KCNQ3 (potassium voltage-gated channel subfamily Q member 3)
- GOLGB1 (golgin B1)
- NSUN6 (NOP2/Sun RNA methyltransferase 6)
- OR51B5 (olfactory receptor family 51 subfamily B member 5)
- NFE2L1 (NFE2 like bZIP transcription factor 1)
- DDB2 (damage specific DNA binding protein 2)
- PCDH9 (protocadherin 9)
- SDCCAG8 (SHH signaling and ciliogenesis regulator SDCCAG8)
- SAMD9 (sterile alpha motif domain containing 9)
- POLH (DNA polymerase eta)
- SDC4 (syndecan 4)
- HSPH1 (heat shock protein family H (Hsp110) member 1)
- RPS3 (ribosomal protein S3)
- LRRC23 (leucine rich repeat containing 23)
- RPS8 (ribosomal protein S8)
- ITGA2 (integrin subunit alpha 2)
- FTH1 (ferritin heavy chain 1)
- MAST4 (microtubule associated serine/threonine kinase family member 4)
- GTF2B (general transcription factor IIB)
- KDM4B (lysine demethylase 4B)
- PEG10 (paternally expressed 10)
- TEAD1 (TEA domain transcription factor 1)
- GPC5 (glypican 5)
- PGAM4 (phosphoglycerate mutase family member 4)
- HLA-B (major histocompatibility complex, class I, B)
- C1S (complement C1s)
- ADAM32 (ADAM metallopeptidase domain 32)
- DSCAM (DS cell adhesion molecule)
- JUN (Jun proto-oncogene, AP-1 transcription factor subunit)
- ERN1 (endoplasmic reticulum to nucleus signaling 1)
- BRD2 (bromodomain containing 2)
- ARFGEF3 (ARFGEF family member 3)
- CALM2 (calmodulin 2)
- CXCL8 (C-X-C motif chemokine ligand 8)
- FLRT2 (fibronectin leucine rich transmembrane protein 2)
- EIF4G3 (eukaryotic translation initiation factor 4 gamma 3)
- RIGI (RNA sensor RIG-I)

Decreased expression (100):
- GPC6 (glypican 6)
- TMSB10 (thymosin beta 10)
- MMP12 (matrix metallopeptidase 12)
- VIM (vimentin)
- PLEKHA5 (pleckstrin homology domain containing A5)
- ERO1A (endoplasmic reticulum oxidoreductase 1 alpha)
- PTMA (prothymosin alpha)
- FNDC3B (fibronectin type III domain containing 3B)
- GAPDH (glyceraldehyde-3-phosphate dehydrogenase)
- UBR5 (ubiquitin protein ligase E3 component n-recognin 5)
- UGCG (UDP-glucose ceramide glucosyltransferase)
- PTK2 (protein tyrosine kinase 2)
- ZNF292 (zinc finger protein 292)
- ITGB1 (integrin subunit beta 1)
- ADAM9 (ADAM metallopeptidase domain 9)
- CD109 (CD109 molecule)
- TOP2A (DNA topoisomerase II alpha)
- EPB41L2 (erythrocyte membrane protein band 4.1 like 2)
- TRIO (trio Rho guanine nucleotide exchange factor)
- NAMPT (nicotinamide phosphoribosyltransferase)
- RTN4 (reticulon 4)
- ACTG1 (actin gamma 1)
- SLC8A1 (solute carrier family 8 member A1)
- ALCAM (activated leukocyte cell adhesion molecule)
- POTEF (POTE ankyrin domain family member F)
- VCL (vinculin)
- PDE4D (phosphodiesterase 4D)
- RAD21 (RAD21 cohesin complex component)
- SPAG9 (sperm associated antigen 9)
- ERBIN (erbb2 interacting protein)
- MT2A (metallothionein 2A)
- SMURF2 (SMAD specific E3 ubiquitin protein ligase 2)
- TPM4 (tropomyosin 4)
- NUP58 (nucleoporin 58)
- LPP (LIM domain containing preferred translocation partner in lipoma)
- CALM1 (calmodulin 1)
- QKI (QKI, KH domain containing RNA binding)
- MAP3K2 (mitogen-activated protein kinase kinase kinase 2)
- FTL (ferritin light chain)
- PNISR (PNN interacting serine and arginine rich protein)
- KDM3A (lysine demethylase 3A)
- SETD5 (SET domain containing 5)
- PICALM (phosphatidylinositol binding clathrin assembly protein)
- CNOT2 (CCR4-NOT transcription complex subunit 2)
- ZMYM2 (zinc finger MYM-type containing 2)
- MED13L (mediator complex subunit 13L)
- DIAPH3 (diaphanous related formin 3)
- RBPJ (recombination signal binding protein for immunoglobulin kappa J region)
- BIRC6 (baculoviral IAP repeat containing 6)
- RBM39 (RNA binding motif protein 39)
- ZNF207 (zinc finger protein 207)
- PHIP (PHIP subunit of CUL4-Ring ligase complex)
- ZFAND3 (zinc finger AN1-type containing 3)
- RLF (RLF zinc finger)
- GBE1 (1,4-alpha-glucan branching enzyme 1)
- PBX3 (PBX homeobox 3)
- LSAMP (limbic system associated membrane protein)
- HNRNPU (heterogeneous nuclear ribonucleoprotein U)
- KPNB1 (karyopherin subunit beta 1)
- SBF2 (SET binding factor 2)
- ELL2 (elongation factor for RNA polymerase II 2)
- ANXA2 (annexin A2)
- AKT3 (AKT serine/threonine kinase 3)
- PGK1 (phosphoglycerate kinase 1)
- CENPF (centromere protein F)
- HELZ (helicase with zinc finger)
- MAP4K4 (mitogen-activated protein kinase kinase kinase kinase 4)
- CDK17 (cyclin dependent kinase 17)
- TBL1XR1 (TBL1X/Y related 1)
- NCKAP1 (NCK associated protein 1)
- ANKRD28 (ankyrin repeat domain 28)
- PAN3 (poly(A) specific ribonuclease subunit PAN3)
- DYRK1A (dual specificity tyrosine phosphorylation regulated kinase 1A)
- RNF145 (ring finger protein 145)
- FN1 (fibronectin 1)
- WSB1 (WD repeat and SOCS box containing 1)
- KLF7 (KLF transcription factor 7)
- MKLN1 (muskelin 1)
- P4HA1 (prolyl 4-hydroxylase subunit alpha 1)
- LUC7L3 (LUC7 like 3 pre-mRNA splicing factor)
- RPL23 (ribosomal protein L23)
- ECT2 (epithelial cell transforming 2)
- MARCHF6 (membrane associated ring-CH-type finger 6)
- ATP13A3 (ATPase 13A3)
- PUM2 (pumilio RNA binding family member 2)
- WAC (WW domain containing adaptor with coiled-coil)
- SEPTIN7 (septin 7)
- HMGA1 (high mobility group AT-hook 1)
- LRRFIP1 (LRR binding FLII interacting protein 1)
- PPP3CA (protein phosphatase 3 catalytic subunit alpha)
- MAP4 (microtubule associated protein 4)
- TXNRD1 (thioredoxin reductase 1)
- ARID2 (AT-rich interaction domain 2)
- WDR45B (WD repeat domain 45B)
- DST (dystonin)
- USP3 (ubiquitin specific peptidase 3)
- NUCKS1 (nuclear casein kinase and cyclin dependent kinase substrate 1)
- PAWR (pro-apoptotic WT1 regulator)
- NRP2 (neuropilin 2)
- OGA (O-GlcNAcase)

Gene set: Idarubicin (hydrochloride)_LOX-IMVI
Idarubicin (hydrochloride) perturbation in LOX-IMVI cell line (Tahoe Therapeutics)
